# Insulin-Like Alter Identity Th17 GSE114733 1

Organism: Mus musculus
Source: Enrichr library RNAseq Automatic GEO Signatures Mouse
Set type: genes differentially expressed between conditions of a GEO RNA-seq study

Up-regulated or higher (250):
2510009E07Rik, 3830408C21Rik, 4921517D22Rik, 4933427D14Rik, 6430571L13Rik, Abcg3, Actg1, Actr2, Actr3, Acvrl1, Adam28, Adgrg5, Ajm1, Akirin1, Aldh1l1, Aldoc, Anxa3, Ap3s1, Aph1b, Apobr, Arhgef6, Arl6ip1, Asah1, Asb2, Atp8b4,
B3galt2, B3galt5, Birc2, Birc3, Brdt, Cables1, Camk4, Castor1, Cblb, Ccr1, Ccr2, Ccr3, Cd24a, Cd40lg, Cd93, Cdc50a, Cdc50b, Cdh17, Cdon, Celf4, Chchd10, Chst11, Clec2i, Cmc1, Col16a1,
Cox20, Coxfa4l3, Creb1, Crip1, Cripto, Csf2, Cxcl3, Cyb5a, Dab2, Derl1, Dhx58, Dmc1, Dnai4, Dpp4, Dynlt2b, Dynlt3, Ebpl, Edem1, Eef2k, Emb, Evi2a, Fam234a, Fchsd2, Fdps, Fundc1,
Galc, Gcnt1, Gcnt2, Gm14176, Gm14269, Gm15047, GM17555, Gm18588, Gm19345, GM28048, Gm28661, Gm2a, GM43738, Gm4724, Gm5134, Gm5637, Gm5931, Gm6563, Gm8399, Gnai3, Gnpnat1, Gpr141, Gpr174, Gpr183, Gpr65,
Gzf1, H2-Q4, H2-Q5, Hectd2, Hint3, Hip1, Hmgcr, Cpd, Hsd17b7, Id2, Idh1, Ifih1, Il17a, Il17f, Il17re, Il18rap, Irf8, Isg20, Itfg1, Jak2, Kcna2, Klrc1, Ksr1, Lilrb4a, Lilrb4b,
Lpin1, Lpl, Lrtm2, Lxn, Ly6e, Man2a1, Mansc1, Mapk8ip1, Mapkapk2, Med12l, Metrnl, Milr1, Misp3, Mmp14, Mob1a, Mpc1-ps, Msmo1, mt-Co3, Mtmr1, Mvd, Ncf1, Neb, Nebl, Nlrp3, Nol4l,
Nr4a3, Nsdhl, Nupr1, Oca2, Odc1, Or12j5, Or13a23, P2rx7, P2ry10, Padi2, Pdp1, Piwil2, Plcb2, Plekhb2, Plekhf2, Plin2, Podnl1, Ppp1cb, Ppp1r14c, Prr29, Prrt1, Pten, Ptgir, Ptp4a2, Ptprn,
Pygl, Rab3d, Rab8b, Rasgrf2, Rbp1, Rem2, Rgs11, Rnf128, Rnf43, Rora, Rpl17-ps5, Rpl39, Rps13-ps1, Rtraf-ps, S1pr2, Sacs, Samd9l, Sbk2, Scd1, Scd2, Sema4a, Senp6, Serpinb6b, Sfmbt2, Slc15a1,
Slc17a6, Slc25a24, Slc52a3, Slc5a4b, Slc6a19, Slc9a9, Slfn8, Sox5, Spaca1, Specc1, Sptssa, Srgap3, Stk17b, Stk26, Stx7, Suco, Syce1, Syngap1, Tank, Tbl1xr1, Tespa1, Tet1, Themis2, Tlcd2, Tlr4,
Tmem123, Tmem135, Tmsb4x, Tmx4, Tnfaip3, Tns3, Trbv4, Trhr2, Trim7, Tspan31, Tuba8, Vrk2, Wdr13, Xlr4a, Xlr4b, Xlr4c, Xlr4e-ps, Zcchc24, Zfp286, Zfp467, Zfp62, Zfp781a, Zfp976, Zfp989, Zfp995

Down-regulated or lower (250):
1810049J17Rik, a, Abcf2, Acsbg1, Actn1, Adarb2, Adcy2, Aen, Aff3, Aknad1, Amotl1, Angptl2, Ank, Ankrd13b, Ankrd34a, Antxr2, Apol7e, Aqp3, Arel1, Arhgap1, Arhgap31, Arhgef12, Arid5b, Atp6v0d2, B430305J03Rik,
Bambi-ps1, BC106179, Bcl2l11, Bicdl1, Bok, Brpf3, Ca2, Card6, Carhsp1, Carmil3, Ccdc141, Ccdc166, Ccdc87, Ccs, Cd33, Cd55, Cd5l, Cd9, Cdc42bpb, Cdr2l, Cherp, Chst2, Clstn3, Cnih3, Col11a2,
Cplane2, Cpox, Ctdsp2, Cyp1a1, Dab2ip, Ddi2, Ddx24, Dgka, Drosha, Egfr, Egr4, Ehd2, Eif4ebp2, Emp1, Etv4, Etv5, Exosc7, F2rl1, Fam3c, Fbn2, Fbxo31, Fnbp1l, Foxf2, Foxn3, Fryl,
Fst, Fut2, Gabarapl1, Galnt7, Gbp3, Gcn1, Glis3, Gm11991, Gm12091, Gm12178, Gm12226, Gm12481, Gm15190, Gm15583, Gm16077, Gm20518, Gm20696, Gm21596, Gm28041, Gm3470, Gm4294, Gm5560, Gm5611, Gm6430, Gm6877,
Gm8623, Got1l1, Gpr15, Gprc5b, H3c14, Hdac10, Hey1, Hipk2, HIST1H2AP, Hivep3, Hmgn1, Hs3st3b1, Igf1r, Iglon5, Il10, Il6ra, Ints7, Ipmk, Kif22, Klf2, Klf3, Lef1, Lgmn, Lrfn3, Lrrc32,
Mab21l2, Mad1l1, Matn2, Mettl13, Mfge8, Mlf2, Mllt1, Mprip, Mpzl2, Mtss2, Myh9, Myo19, N4bp1, Naa20, Nat8f6, Nat8l, Nfic, Nicol1, Nkd2, Npr3, Nsun5, Ogdhl, P3h2, Papss2, Patj,
Patl2, Pcdhga4, Pcdhgc3, Pdcd11, Pde2a, Pde5a, Per2, Pex5, Pgpep1l, Phc1, Phf21b, Pigq, Pitpnm2, Pkn3, Plekho1, Plxna1, Polg, Polr2a, Pou3f2, Prame62, Prg4, Prkd2, Prmt7, Pros1, Prrc2a,
Psrc1, Pym1, Qrfp, Ranbp10, Rasa3, Rasgrp2, Rbfox2, Rbm3-ps, Rbpms, Rbpms2, Rere, Rhod, Rin2, Rnf216, Rpa1, Rpl12-ps1, S1pr1, S1pr4, Scamp5, Scn11a, Scrib, Selenop, Sell, Sema3d, Serinc5,
Sf3a2, Sh3tc1, Shmt1, Slamf6, Slc16a10, Slc1a1, Slc25a27, Slc27a6, Slc28a2b, Slc43a1, Slc4a4, Smad2, Smarcc1, Sntb1, Snx9, Speer1a, Speer1d, Speer1h, Speer1j, Spen, Srgap1, Stom, Syt12, Tango6, Tbc1d22b,
Tdrp, Tex54, Tfap4, Thbs1, Tle4, Tmem163, Tnfrsf26, Trim8, Trim9, Trio, Tshz1, Tshz2, Ttbk1, Ube3d, Usp28, Ust, Vipr1, Vsig10, Wars1, Wdpcp, Wdr46, Zfp609, Zfp658, Zfp750, Zfyve28

Study: GSE114733
